Organism: Homo sapiens
Source: CM4AI KOLF21J CRISPRi Gene Perturbation Atlas, Harmonizome

Up-regulated genes (231):
ACVRL1, ADAMTS18, ADAMTSL5, AKR7L, ANKRD33, ANKRD42, ANXA10, APBA2, APLN, ARL10, ARX, ASB12, ATP5MGL, B4GALNT2, BMP3, C1orf105, C1orf202, C2CD4B, CA9, CABP5, CAMSAP3, CASQ1, CASQ2, CC2D2A, CCDC148,
CCDC63, CCDC68, CCL5, CD200, CD5, CDC73, CFAP107, CFP, CGB7, CHRNG, CIMIP3, CLEC19A, CPA1, CRYBB3, CSMD3, CSNK2A3, CTSW, CTXND1, CWF19L2, CXCL1, CXCL2, CXCR2, CYP26A1, DCAF4L1, DLX3,
DNAH2, DND1, DPPA3, EFTUD2, EGF, ELOVL3, EMCN, FAIM2, FAM107B, FAM120AOS, FAM209A, FAM9B, FGL2, FKBP1C, FMOD, FOXN4, FPR1, FRG2C, FRMD1, GABRA1, GABRA5, GAD1, GAD2, GALNT15, GJA3,
GJB5, GLRA2, GLUD2, GPAT2, GPR20, GPR22, GREP1, GRIN1, GRK1, GRM6, GSTM5, GTSF1, GUCY1A1, GYPE, H2BC26, HBG2, HCST, HOGA1, HPD, HPR, HTATSF1, HTR3E, IL17B, IL31RA, IL6,
IRX1, ISL2, ITGAX, ITGB7, ITK, ITPRID1, IZUMO3, KCNH3, KCNJ9, KCNS1, KDM2B, KL, KMT5B, LANCL3, LIMS3, LIX1, LMAN1L, LMCD1, LMNTD1, LOC124903372, LORICRIN, LRRC14, LRRC31, LRRC32, LY96,
LYZL6, MAL, MC5R, MCL1, MED27, MGAM, MILR1, MOBP, MRPL9, MTMR9, MUC7, MYCN, NAA16, NANOS3, NCCRP1, NCKAP5L, NR2F2, NTRK1, NXPE1, NYX, OBSL1, OLIG2, OR56A5, OR5P3, ORM2,
OVOL3, PAOX, PAX5, PCDHGB7, PDCD1, PITX2, PLD6, PLET1, PLIN1, PLIN4, PLXNB3, POLR2H, POTEJ, PPEF2, PRDM6, PRR18, PYHIN1, RAX, RFTN2, RGS12, RGS4, RHAG, RLBP1, RNASE1, RPA4,
RTBDN, S100B, SAMD11, SAMHD1, SDSL, SEL1L2, SELL, SGCZ, SLC30A4, SLC35G5, SLC39A5, SLC46A2, SLC46A3, SLC8A3, SLFN14, SMIM11, SNX12, SORBS2, SP140L, SPAAR, SPINT3, SPRR1B, SQOR, SSBP3, STEAP4,
SYCP2L, TAAR2, TAOK3, TAPBPL, TAS1R2, TBC1D9, TBPL2, TC2N, TCAP, TCL1B, TCP11, TECRL, TEKTIP1, TGM2, TGM4, TGOLN2, THBD, TIPE2, TLN1, TNIP3, TNMD, TPSD1, TRAPPC12, TTLL9, TTR,
UBE2G1, VAV1, VCX, WFIKKN2, ZFP36L2, ZFP91

Silenced gene: ZNF75A
